Gene list: Bortezomib_NCI-H2122
Species: Homo sapiens
Database: Harmonizome dataset Tahoe Therapeutics Tahoe 100M Perturbation Atlas
Description: Bortezomib perturbation in NCI-H2122 cell line (Tahoe Therapeutics)
Set type: drug perturbation
Association: gene-drug perturbation associations by differential expression of gene following drug perturbation
Measurement: gene expression by RNA-seq

Increased expression (100):
- NDRG1 (N-myc downstream regulated 1)
- GBE1 (1,4-alpha-glucan branching enzyme 1)
- UBC (ubiquitin C)
- LAMB3 (laminin subunit beta 3)
- HSP90AA1 (heat shock protein 90 alpha family class A member 1)
- JMJD1C (jumonji domain containing 1C)
- P4HA1 (prolyl 4-hydroxylase subunit alpha 1)
- BACE2 (beta-secretase 2)
- HSPA8 (heat shock protein family A (Hsp70) member 8)
- MT2A (metallothionein 2A)
- GAPDH (glyceraldehyde-3-phosphate dehydrogenase)
- ESYT2 (extended synaptotagmin 2)
- MYOF (myoferlin)
- SMURF1 (SMAD specific E3 ubiquitin protein ligase 1)
- FNDC3B (fibronectin type III domain containing 3B)
- NPEPPS (aminopeptidase puromycin sensitive)
- OGA (O-GlcNAcase)
- DSCAM (DS cell adhesion molecule)
- UBE2H (ubiquitin conjugating enzyme E2 H)
- NAP1L1 (nucleosome assembly protein 1 like 1)
- MAP3K2 (mitogen-activated protein kinase kinase kinase 2)
- LIMCH1 (LIM and calponin homology domains 1)
- PLOD2 (procollagen-lysine,2-oxoglutarate 5-dioxygenase 2)
- HSP90B1 (heat shock protein 90 beta family member 1)
- AK1 (adenylate kinase 1)
- BZW1 (basic leucine zipper and W2 domains 1)
- HSPA5 (heat shock protein family A (Hsp70) member 5)
- ASPH (aspartate beta-hydroxylase)
- HIVEP2 (HIVEP zinc finger 2)
- PRKCA (protein kinase C alpha)
- KYNU (kynureninase)
- EXT1 (exostosin glycosyltransferase 1)
- BNIP3 (BCL2 interacting protein 3)
- TBC1D22A (TBC1 domain family member 22A)
- RBPJ (recombination signal binding protein for immunoglobulin kappa J region)
- DNAJB1 (DnaJ heat shock protein family (Hsp40) member B1)
- CANX (calnexin)
- PTPRM (protein tyrosine phosphatase receptor type M)
- MBNL1 (muscleblind like splicing regulator 1)
- ENO1 (enolase 1)
- ANXA2 (annexin A2)
- SERPINE1 (serpin family E member 1)
- DDX60 (DExD/H-box helicase 60)
- USP34 (ubiquitin specific peptidase 34)
- FN1 (fibronectin 1)
- PDIA3 (protein disulfide isomerase family A member 3)
- CEACAM5 (CEA cell adhesion molecule 5)
- GRB10 (growth factor receptor bound protein 10)
- ATP2C2 (ATPase secretory pathway Ca2+ transporting 2)
- ARIH1 (ariadne RBR E3 ubiquitin protein ligase 1)
- LOC112694756 (uncharaterized LOC112694756)
- TM4SF1 (transmembrane 4 L six family member 1)
- ERRFI1 (ERBB receptor feedback inhibitor 1)
- FTH1 (ferritin heavy chain 1)
- ITGB1 (integrin subunit beta 1)
- ITGA2 (integrin subunit alpha 2)
- RAB7A (RAB7A, member RAS oncogene family)
- NAMPT (nicotinamide phosphoribosyltransferase)
- ERO1A (endoplasmic reticulum oxidoreductase 1 alpha)
- TAF15 (TATA-box binding protein associated factor 15)
- CALU (calumenin)
- ZMYND8 (zinc finger MYND-type containing 8)
- ZFAND3 (zinc finger AN1-type containing 3)
- MKLN1 (muskelin 1)
- IQGAP1 (IQ motif containing GTPase activating protein 1)
- TMSB10 (thymosin beta 10)
- LAMA4 (laminin subunit alpha 4)
- EFNA5 (ephrin A5)
- SQSTM1 (sequestosome 1)
- HERC4 (HECT and RLD domain containing E3 ubiquitin protein ligase 4)
- KRT17 (keratin 17)
- MMAB (metabolism of cobalamin associated B)
- STAU1 (staufen double-stranded RNA binding protein 1)
- GPATCH2L (G-patch domain containing 2 like)
- HNRNPC (heterogeneous nuclear ribonucleoprotein C)
- HNRNPU (heterogeneous nuclear ribonucleoprotein U)
- MYO1E (myosin IE)
- MARCHF6 (membrane associated ring-CH-type finger 6)
- EZR (ezrin)
- BRIP1 (BRCA1 interacting DNA helicase 1)
- DLG1 (discs large MAGUK scaffold protein 1)
- PAN3 (poly(A) specific ribonuclease subunit PAN3)
- IGF2BP2 (insulin like growth factor 2 mRNA binding protein 2)
- PABPC1 (poly(A) binding protein cytoplasmic 1)
- STC1 (stanniocalcin 1)
- MYH9 (myosin heavy chain 9)
- PTPN12 (protein tyrosine phosphatase non-receptor type 12)
- TXNRD1 (thioredoxin reductase 1)
- TPT1 (tumor protein, translationally-controlled 1)
- SFTPA2 (surfactant protein A2)
- VIM (vimentin)
- MBNL2 (muscleblind like splicing regulator 2)
- ZNF638 (zinc finger protein 638)
- CD44 (CD44 molecule (IN blood group))
- ANKRD17 (ankyrin repeat domain 17)
- ABI1 (abl interactor 1)
- PDE10A (phosphodiesterase 10A)
- EEF2 (eukaryotic translation elongation factor 2)
- DDX17 (DEAD-box helicase 17)
- PSME4 (proteasome activator subunit 4)

Decreased expression (100):
- IFIH1 (interferon induced with helicase C domain 1)
- AKAP12 (A-kinase anchoring protein 12)
- ACSL3 (acyl-CoA synthetase long chain family member 3)
- RSAD2 (radical S-adenosyl methionine domain containing 2)
- PPFIBP1 (PPFIB scaffold protein 1)
- SPAG9 (sperm associated antigen 9)
- ZC3HAV1 (zinc finger CCCH-type containing, antiviral 1)
- CD55 (CD55 molecule (Cromer blood group))
- FNDC3A (fibronectin type III domain containing 3A)
- HSPH1 (heat shock protein family H (Hsp110) member 1)
- IGF2 (insulin like growth factor 2)
- PGK1 (phosphoglycerate kinase 1)
- TAX1BP1 (Tax1 binding protein 1)
- PAPOLA (poly(A) polymerase alpha)
- NALF1 (NALCN channel auxiliary factor 1)
- FAT1 (FAT atypical cadherin 1)
- WSB1 (WD repeat and SOCS box containing 1)
- XPR1 (xenotropic and polytropic retrovirus receptor 1)
- PRRC2C (proline rich coiled-coil 2C)
- RPS6 (ribosomal protein S6)
- MED13L (mediator complex subunit 13L)
- DNAJC5 (DnaJ heat shock protein family (Hsp40) member C5)
- CHORDC1 (cysteine and histidine rich domain containing 1)
- LPP (LIM domain containing preferred translocation partner in lipoma)
- ZBTB20 (zinc finger and BTB domain containing 20)
- SH3KBP1 (SH3 domain containing kinase binding protein 1)
- ANKHD1 (ankyrin repeat and KH domain containing 1)
- VCL (vinculin)
- BPTF (bromodomain PHD finger transcription factor)
- DDX5 (DEAD-box helicase 5)
- CREBBP (CREB binding lysine acetyltransferase)
- CHST11 (carbohydrate sulfotransferase 11)
- TANC1 (tetratricopeptide repeat, ankyrin repeat and coiled-coil containing 1)
- RPS8 (ribosomal protein S8)
- PPP3CA (protein phosphatase 3 catalytic subunit alpha)
- ROCK2 (Rho associated coiled-coil containing protein kinase 2)
- FRMD5 (FERM domain containing 5)
- OASL (2'-5'-oligoadenylate synthetase like)
- B4GALT5 (beta-1,4-galactosyltransferase 5)
- DSPP (dentin sialophosphoprotein)
- LRRFIP1 (LRR binding FLII interacting protein 1)
- RPS21 (ribosomal protein S21)
- C6orf132 (chromosome 6 open reading frame 132)
- SLC2A13 (solute carrier family 2 member 13)
- RPL7A (ribosomal protein L7a)
- SLC38A2 (solute carrier family 38 member 2)
- MSI2 (musashi RNA binding protein 2)
- MAP4K4 (mitogen-activated protein kinase kinase kinase kinase 4)
- PRELID2 (PRELI domain containing 2)
- EGFR (epidermal growth factor receptor)
- STK17A (serine/threonine kinase 17a)
- NIPBL (NIPBL cohesin loading factor)
- PICALM (phosphatidylinositol binding clathrin assembly protein)
- PTMA (prothymosin alpha)
- RPS6KA3 (ribosomal protein S6 kinase A3)
- COPA (coat protein complex I subunit alpha)
- VMP1 (vacuole membrane protein 1)
- PSD3 (pleckstrin and Sec7 domain containing 3)
- DIP2B (DIP2 acetate--CoA ligase B (putative))
- ALCAM (activated leukocyte cell adhesion molecule)
- NRG1 (neuregulin 1)
- RBM25 (RNA binding motif protein 25)
- RPL9 (ribosomal protein L9)
- EFNB2 (ephrin B2)
- HNRNPA2B1 (heterogeneous nuclear ribonucleoprotein A2/B1)
- NR3C1 (nuclear receptor subfamily 3 group C member 1)
- NOS1AP (nitric oxide synthase 1 adaptor protein)
- SMYD3 (SET and MYND domain containing 3)
- HSPA9 (heat shock protein family A (Hsp70) member 9)
- TJP1 (tight junction protein 1)
- RPL37 (ribosomal protein L37)
- UBB (ubiquitin B)
- RPS12 (ribosomal protein S12)
- HSPE1 (heat shock protein family E (Hsp10) member 1)
- HSPA6 (heat shock protein family A (Hsp70) member 6)
- CSNK1A1 (casein kinase 1 alpha 1)
- DCBLD2 (discoidin, CUB and LCCL domain containing 2)
- BRD4 (bromodomain containing 4)
- DIAPH1 (diaphanous related formin 1)
- LDHA (lactate dehydrogenase A)
- MAML2 (mastermind like transcriptional coactivator 2)
- ACTN4 (actinin alpha 4)
- SMCHD1 (structural maintenance of chromosomes flexible hinge domain containing 1)
- RIGI (RNA sensor RIG-I)
- GPHN (gephyrin)
- ILF3 (interleukin enhancer binding factor 3)
- TBL1XR1 (TBL1X/Y related 1)
- YWHAZ (tyrosine 3-monooxygenase/tryptophan 5-monooxygenase activation protein zeta)
- PDE4D (phosphodiesterase 4D)
- EPS8 (EGFR pathway substrate 8, signaling adaptor)
- ASH1L (ASH1 like histone lysine methyltransferase)
- KMT2E (lysine methyltransferase 2E (inactive))
- NF1 (neurofibromin 1)
- AFF4 (ALF transcription elongation factor 4)
- DST (dystonin)
- PDLIM5 (PDZ and LIM domain 5)
- IMMP2L (inner mitochondrial membrane peptidase subunit 2)
- CTNNA1 (catenin alpha 1)
- HSPA4 (heat shock protein family A (Hsp70) member 4)
- SLC38A1 (solute carrier family 38 member 1)
